Prestwick-981-7464
Homo sapiens, Harmonizome dataset CMAP Signatures of Differentially Expressed Genes for Small Molecules

Set type: small molecule perturbation
Association: gene-small molecule associations by differential expression of gene following small molecule perturbation
Measurement: gene expression by microarray

Increased expression (100):
PARD6B, JAKMIP2, MVK, CASP1, GYG2, ELP6, CACNB1, RAD54L2, BTG2, AHNAK2, EIF2S2, SFTPB, AMPD3, ZC3H7B, ADAP1, ERAP1, SLC35C1, CBL, BAIAP2, PTPN21, GSK3A, MED16, SYNGR1, TOP3A, MRNIP,
IRS2, SLC24A3, CST6, AQP3, MAST3, DAGLA, TMCC2, SEMA4G, FOLR1, GJA4, MAGI1, ULK2, TBC1D17, GHRHR, RAPSN, ELOVL5, SGTA, CELSR3, MXD4, NUP62CL, GPR137, WDR25, DAPK3, ZNF211, UTY,
TBC1D5, DGKQ, PRB1, CBFA2T2, CD84, HS6ST1, TMEM161A, AGAP2, RANBP3, GATA4, EDN1, MET, FADS3, IL17RB, COL3A1, RYR2, KCNG1, CA5BP1, PTN, SPAG4, HOXA6, NPTX1, TADA3, RIN2, KCNJ15,
KCNB1, RNFT2, S100A4, HLA-C, GPATCH2L, PLEKHO2, TREX1, APC, FLCN, RNF5, MAP4, ARHGDIB, PAQR6, LENEP, YY2, RAB30, COX6A2, RAP1GAP, TP53I11, PIAS4, SLC25A23, SOCS7, ZBTB17, MTMR3, GM2A

Decreased expression (99):
- ABCA3 (ATP binding cassette subfamily A member 3)
- ABCC4 (ATP binding cassette subfamily C member 4 (PEL blood group))
- ACADSB (acyl-CoA dehydrogenase short/branched chain)
- ACTR8 (actin related protein 8)
- ADRA2C (adrenoceptor alpha 2C)
- ALS2CL (ALS2 C-terminal like)
- ANKRD28 (ankyrin repeat domain 28)
- APH1B (aph-1B gamma-secretase subunit)
- ASB6 (ankyrin repeat and SOCS box containing 6)
- B4GALT2 (beta-1,4-galactosyltransferase 2)
- BAHD1 (bromo adjacent homology domain containing 1)
- C9orf40 (chromosome 9 open reading frame 40)
- CCNO (cyclin O)
- CDC42EP1 (CDC42 effector protein 1)
- CEP85 (centrosomal protein 85)
- CEP97 (centrosomal protein 97)
- CHST10 (carbohydrate sulfotransferase 10)
- CLASP1 (cytoplasmic linker associated protein 1)
- COL4A5 (collagen type IV alpha 5 chain)
- CORO2A (coronin 2A)
- CTC1 (CST telomere replication complex component 1)
- DDIT3 (DNA damage inducible transcript 3)
- DGKE (diacylglycerol kinase epsilon)
- DIXDC1 (DIX domain containing 1)
- DNAJA4 (DnaJ heat shock protein family (Hsp40) member A4)
- DNM1 (dynamin 1)
- DNMT3A (DNA methyltransferase 3 alpha)
- DYNC2H1 (dynein cytoplasmic 2 heavy chain 1)
- EMSY (EMSY transcriptional repressor, BRCA2 interacting)
- ERCC4 (ERCC excision repair 4, endonuclease catalytic subunit)
- FAM184A (family with sequence similarity 184 member A)
- FKBP10 (FKBP prolyl isomerase 10)
- GABPA (GA binding protein transcription factor subunit alpha)
- GBF1 (golgi brefeldin A resistant guanine nucleotide exchange factor 1)
- GPATCH3 (G-patch domain containing 3)
- GPR87 (G protein-coupled receptor 87)
- GPX2 (glutathione peroxidase 2)
- H2AC11 (H2A clustered histone 11)
- HAUS6 (HAUS augmin like complex subunit 6)
- HDAC11 (histone deacetylase 11)
- HPSE (heparanase)
- IL4R (interleukin 4 receptor)
- IMPACT (impact RWD domain protein)
- KCNS3 (potassium voltage-gated channel modifier subfamily S member 3)
- KRT13 (keratin 13)
- MBNL3 (muscleblind like splicing regulator 3)
- MRPL44 (mitochondrial ribosomal protein L44)
- MUL1 (mitochondrial E3 ubiquitin protein ligase 1)
- NDST2 (N-deacetylase and N-sulfotransferase 2)
- NEO1 (neogenin 1)
- NT5DC3 (5'-nucleotidase domain containing 3)
- PAIP2B (poly(A) binding protein interacting protein 2B)
- PARP12 (poly(ADP-ribose) polymerase family member 12)
- PC (pyruvate carboxylase)
- PIBF1 (progesterone immunomodulatory binding factor 1)
- PLCG2 (phospholipase C gamma 2)
- PLEKHO1 (pleckstrin homology domain containing O1)
- PRRG1 (proline rich and Gla domain 1)
- PRRG2 (proline rich and Gla domain 2)
- PYCR3 (pyrroline-5-carboxylate reductase 3)
- RAB11FIP5 (RAB11 family interacting protein 5)
- RAB33B (RAB33B, member RAS oncogene family)
- RFTN1 (raftlin, lipid raft linker 1)
- RNF19B (ring finger protein 19B)
- RNF25 (ring finger protein 25)
- RPAP2 (RNA polymerase II associated protein 2)
- SERTAD3 (SERTA domain containing 3)
- SHPK (sedoheptulokinase)
- SIGMAR1 (sigma receptor chaperone 1)
- SLC2A8 (solute carrier family 2 member 8)
- SLC36A1 (solute carrier family 36 member 1)
- SMPD2 (sphingomyelin phosphodiesterase 2)
- ST3GAL5 (ST3 beta-galactoside alpha-2,3-sialyltransferase 5)
- STK16 (serine/threonine kinase 16)
- SULT2B1 (sulfotransferase family 2B member 1)
- SYBU (syntabulin)
- TAF1A (TATA-box binding protein associated factor, RNA polymerase I subunit A)
- TCTN1 (tectonic family member 1)
- THRAP3 (thyroid hormone receptor associated protein 3)
- TIMM22 (translocase of inner mitochondrial membrane 22)
- TMEM209 (transmembrane protein 209)
- TMPRSS3 (transmembrane serine protease 3)
- TMPRSS4 (transmembrane serine protease 4)
- TRAPPC14 (trafficking protein particle complex subunit 14)
- TTC23 (tetratricopeptide repeat domain 23)
- TUBG2 (tubulin gamma 2)
- UBXN6 (UBX domain protein 6)
- WDR19 (WD repeat domain 19)
- WDR62 (WD repeat domain 62)
- XAB2 (XPA binding protein 2)
- XPA (XPA, DNA damage recognition and repair factor)
- ZBTB39 (zinc finger and BTB domain containing 39)
- ZKSCAN3 (zinc finger with KRAB and SCAN domains 3)
- ZNF16 (zinc finger protein 16)
- ZNF226 (zinc finger protein 226)
- ZNF273 (zinc finger protein 273)
- ZNF324 (zinc finger protein 324)
- ZW10 (zw10 kinetochore protein)
- ZXDC (ZXD family zinc finger C)
